Increased/decreased drug resistance in HAP-1, JG-231 1.5 µM
Homo sapiens, BioGRID ORCS

The authors screened for human ubiquitin pathway genes, including 629 E3 ubiquitin ligases and 56 deubiquitinating enzymes (DUBs), whose knockout led to increased resistance to the specified drug (positive log2fc) or increased sensitivity to the drug (negative log2fc).|Biological process: Protein folding/Proteostasis

Cells: HAP-1 (Chronic Myelogenous Leukemia Cell Line)
Setup: Drug Exposure, 8 Days, JG-231 1.5 µM
Phenotype: response to chemicals
Library: CRISPRn (Hundley, 2021) (CRISPRn, knockout, Cas9)
Format: Pool, positive and negative selection
Genes scored: 697
Analysis: Log2 Fold Change (L2FC)
Hit criterion: Score.1 (Log2FC) <= -0.3 AND Score.2 (p-Value) <= 0.01 OR Score.1 (Log2FC) >= 0.3 AND Score.2 (p-Value) <= 0.01
Study: Hundley FV (2021), PMID 33539788

Hits (34):
- STUB1 (STIP1 homology and U-box containing protein 1): Log2FC -0.703
- RNF19A (ring finger protein 19A, RBR E3 ubiquitin protein ligase): Log2FC -0.661
- HUWE1 (HECT, UBA and WWE domain containing E3 ubiquitin protein ligase 1): Log2FC -0.647
- UBR5 (ubiquitin protein ligase E3 component n-recognin 5): Log2FC -0.62
- LRRC41 (leucine rich repeat containing 41): Log2FC -0.483
- RNF19B (ring finger protein 19B): Log2FC -0.473
- VCPIP1 (valosin containing protein interacting protein 1): Log2FC -0.454
- NOSIP (nitric oxide synthase interacting protein): Log2FC -0.45
- MARCHF5 (membrane associated ring-CH-type finger 5): Log2FC -0.425
- ZBTB10 (zinc finger and BTB domain containing 10): Log2FC -0.423
- RBX1 (ring-box 1): Log2FC -0.407
- ZNF598 (zinc finger protein 598, E3 ubiquitin ligase): Log2FC -0.401
- UBE4B (ubiquitination factor E4B): Log2FC -0.388
- RLIM (ring finger protein, LIM domain interacting): Log2FC -0.387
- SPOP (speckle type BTB/POZ protein): Log2FC -0.381
- PCGF3 (polycomb group ring finger 3): Log2FC -0.373
- PPIL2 (peptidylprolyl isomerase like 2): Log2FC -0.371
- FBXW7 (F-box and WD repeat domain containing 7): Log2FC -0.364
- ZBTB17 (zinc finger and BTB domain containing 17): Log2FC -0.359
- BAP1 (BRCA1 associated deubiquitinase 1): Log2FC -0.354
- BIRC6 (baculoviral IAP repeat containing 6): Log2FC -0.344
- KDM2B (lysine demethylase 2B): Log2FC -0.34
- PRPF19 (pre-mRNA processing factor 19): Log2FC -0.321
- RHOBTB1 (Rho related BTB domain containing 1): Log2FC -0.3
- ANKIB1 (ankyrin repeat and IBR domain containing 1): Log2FC 0.314
- USP7 (ubiquitin specific peptidase 7): Log2FC 0.326
- KLHL20 (kelch like family member 20): Log2FC 0.326
- SKP2 (S-phase kinase associated protein 2): Log2FC 0.363
- NACC1 (nucleus accumbens associated 1): Log2FC 0.382
- RNF11 (ring finger protein 11): Log2FC 0.435
- FBXW11 (F-box and WD repeat domain containing 11): Log2FC 0.453
- CBLL1 (Cbl proto-oncogene like 1): Log2FC 0.457
- MIB1 (MIB E3 ubiquitin protein ligase 1): Log2FC 0.674
- SMURF1 (SMAD specific E3 ubiquitin protein ligase 1): Log2FC 0.75
